# LJP006 BT20 24H-afatinib-3.33

Organism: Homo sapiens
Source: Enrichr library LINCS L1000 Chem Pert
Set type: genes differentially expressed after treatment with a drug or compound
Resource: https://clue.io/

Up-regulated or higher (68):
- COL4A5 (collagen type IV alpha 5 chain)
- KIZ (kizuna centrosomal protein)
- HMOX1 (heme oxygenase 1)
- MUC1 (mucin 1, cell surface associated)
- CLIC5 (CLIC family member 5)
- SERPING1 (serpin family G member 1)
- CXCL12 (C-X-C motif chemokine ligand 12)
- EMX2 (empty spiracles homeobox 2)
- IGHA1 (immunoglobulin heavy constant alpha 1)
- PIR (pirin)
- SQSTM1 (sequestosome 1)
- CLEC2B (C-type lectin domain family 2 member B)
- HLA-DQA1 (major histocompatibility complex, class II, DQ alpha 1)
- ABHD4 (abhydrolase domain containing 4, N-acyl phospholipase B)
- EPCAM (epithelial cell adhesion molecule)
- TUBA1A (tubulin alpha 1a)
- CD47 (CD47 molecule)
- IGFBP1 (insulin like growth factor binding protein 1)
- JUND (JunD proto-oncogene, AP-1 transcription factor subunit)
- PSPH (phosphoserine phosphatase)
- GUSBP11 (GUSB pseudogene 11)
- HES1 (hes family bHLH transcription factor 1)
- PON2 (paraoxonase 2)
- CPS1 (carbamoyl-phosphate synthase 1)
- WDTC1 (WD and tetratricopeptide repeats 1)
- SULT1A1 (sulfotransferase family 1A member 1)
- SELENOP (selenoprotein P)
- RAPGEF2 (Rap guanine nucleotide exchange factor 2)
- LAMP5 (lysosome associated membrane protein 5)
- LXN (latexin)
- BST2 (bone marrow stromal cell antigen 2)
- TSC22D3 (TSC22 domain family member 3)
- ALDH3A2 (aldehyde dehydrogenase 3 family member A2)
- PECR (peroxisomal trans-2-enoyl-CoA reductase)
- NRCAM (neuronal cell adhesion molecule)
- NPTX2 (neuronal pentraxin 2)
- CP (ceruloplasmin)
- TNNT1 (troponin T1, slow skeletal type)
- HMGCS1 (3-hydroxy-3-methylglutaryl-CoA synthase 1)
- MINDY1 (MINDY lysine 48 deubiquitinase 1)
- ATP2B1 (ATPase plasma membrane Ca2+ transporting 1)
- PDCD4 (programmed cell death 4)
- SAMSN1 (SAM domain, SH3 domain and nuclear localization signals 1)
- NMU (neuromedin U)
- TCIM (transcriptional and immune response regulator)
- AKR1C1 (aldo-keto reductase family 1 member C1)
- OLFML2A (olfactomedin like 2A)
- GOLGA8H (golgin A8 family member H)
- AKR1C2 (aldo-keto reductase family 1 member C2)
- CLU (clusterin)
- RBP1 (retinol binding protein 1)
- UCP2 (uncoupling protein 2)
- EPHX1 (epoxide hydrolase 1)
- CFB (complement factor B)
- WIPI1 (WD repeat domain, phosphoinositide interacting 1)
- APOC1 (apolipoprotein C1)
- PRKAR2B (protein kinase cAMP-dependent type II regulatory subunit beta)
- ADH1C (alcohol dehydrogenase 1C (class I), gamma polypeptide)
- ADGRG2 (adhesion G protein-coupled receptor G2)
- AKR1C3 (aldo-keto reductase family 1 member C3)
- PCM1 (pericentriolar material 1)
- DUSP22 (dual specificity phosphatase 22)
- SPOCK2 (SPARC (osteonectin), cwcv and kazal like domains proteoglycan 2)
- CXCL14 (C-X-C motif chemokine ligand 14)
- DNAJC12 (DnaJ heat shock protein family (Hsp40) member C12)
- PYCARD (PYD and CARD domain containing)
- SELENBP1 (selenium binding protein 1)
- PLAAT4 (phospholipase A and acyltransferase 4)

Down-regulated or lower (54):
- ALDH1A3 (aldehyde dehydrogenase 1 family member A3)
- ANXA3 (annexin A3)
- AREG (amphiregulin)
- C6orf62 (chromosome 6 open reading frame 62)
- CALML5 (calmodulin like 5)
- CAV2 (caveolin 2)
- CCN1 (cellular communication network factor 1)
- CCND1 (cyclin D1)
- CD200 (CD200 molecule)
- COA1 (cytochrome c oxidase assembly factor 1)
- COL6A1 (collagen type VI alpha 1 chain)
- CRYBG1 (crystallin beta-gamma domain containing 1)
- CTNNAL1 (catenin alpha like 1)
- DPYSL2 (dihydropyrimidinase like 2)
- DUSP4 (dual specificity phosphatase 4)
- EIF5 (eukaryotic translation initiation factor 5)
- EIF5A (eukaryotic translation initiation factor 5A)
- ENO1 (enolase 1)
- EREG (epiregulin)
- EZR (ezrin)
- FABP5 (fatty acid binding protein 5)
- FOSL1 (FOS like 1, AP-1 transcription factor subunit)
- HLA-B (major histocompatibility complex, class I, B)
- HLA-C (major histocompatibility complex, class I, C)
- HOXC6 (homeobox C6)
- IER3 (immediate early response 3)
- IGF2BP3 (insulin like growth factor 2 mRNA binding protein 3)
- IKBKE (inhibitor of nuclear factor kappa B kinase subunit epsilon)
- ITGA6 (integrin subunit alpha 6)
- KLF4 (KLF transcription factor 4)
- KRT17 (keratin 17)
- KRT5 (keratin 5)
- LAMC2 (laminin subunit gamma 2)
- MARCKS (myristoylated alanine rich protein kinase C substrate)
- MMP12 (matrix metallopeptidase 12)
- MMP9 (matrix metallopeptidase 9)
- NGRN (neugrin, neurite outgrowth associated)
- NT5E (5'-nucleotidase ecto)
- PFKP (phosphofructokinase, platelet)
- PHLDA2 (pleckstrin homology like domain family A member 2)
- PLAU (plasminogen activator, urokinase)
- S100A2 (S100 calcium binding protein A2)
- SERPINB5 (serpin family B member 5)
- SFRP1 (secreted frizzled related protein 1)
- SFTPB (surfactant protein B)
- SLC43A3 (solute carrier family 43 member 3)
- SPRED2 (sprouty related EVH1 domain containing 2)
- SPRY2 (sprouty RTK signaling antagonist 2)
- STK32B (serine/threonine kinase 32B)
- TAF1D (TATA-box binding protein associated factor, RNA polymerase I subunit D)
- TIMM9 (translocase of inner mitochondrial membrane 9)
- TNC (tenascin C)
- TNFRSF12A (TNF receptor superfamily member 12A)
- WEE1 (WEE1 G2 checkpoint kinase)
